Set: Bimatoprost_NCI-H2122
Species: Homo sapiens
Database: Harmonizome dataset Tahoe Therapeutics Tahoe 100M Perturbation Atlas
Description: Bimatoprost perturbation in NCI-H2122 cell line (Tahoe Therapeutics)
Set type: drug perturbation
Association: gene-drug perturbation associations by differential expression of gene following drug perturbation
Measurement: gene expression by RNA-seq

Increased expression (100):
LMO7, EGFR, GRAMD1B, CD55, GOLGA4, HSP90B1, AGAP1, COL6A3, PRKG1, KYNU, TENM3, THSD4, HMGA2, SMAD3, PTK2, LIMCH1, TJP1, ASPH, CTBP2, CLTC, NPAS2, CTNND1, MYO1E, ABL2, SRGAP1,
CCSER1, ITGA6, MYO10, DOCK5, INTS6, PRELID2, AREG, TBC1D8, CADM1, ITGA2, RERE, ZSWIM6, HERC4, DYNC1H1, MED13L, TTC3, MED13, FAT1, GSK3B, BAZ1A, MT2A, LAMC1, GPRC5A, INHBA, PSD3,
LRCH1, WDFY2, MACF1, ASH1L, RPS4X, YTHDC1, ASAP1, GFPT1, TMSB4X, NKD1, PPP3CA, BZW1, EIF4A2, NFAT5, SEC31A, GPHN, TPR, HSPA5, GBE1, TMF1, FZR1, FNDC3B, DCBLD2, MAP7, UBR1,
TRIM2, NCEH1, ZNF644, HIVEP2, MBNL2, KCNMA1, CHD1, MATR3, EFNA5, FHIT, RPS12, TNKS2, GMDS, EIF3A, CAPZB, NAMPT, MYH9, PDE8A, ATP2C1, VCL, LRP1B, USP9X, MYOF, MARK3, DENND5A

Decreased expression (100):
- ATOSA (atos homolog A)
- ATP2C2 (ATPase secretory pathway Ca2+ transporting 2)
- ERO1A (endoplasmic reticulum oxidoreductase 1 alpha)
- IGFBP3 (insulin like growth factor binding protein 3)
- IGF2 (insulin like growth factor 2)
- GAPDH (glyceraldehyde-3-phosphate dehydrogenase)
- PDE4D (phosphodiesterase 4D)
- FTH1 (ferritin heavy chain 1)
- SMURF1 (SMAD specific E3 ubiquitin protein ligase 1)
- MMAB (metabolism of cobalamin associated B)
- S100A9 (S100 calcium binding protein A9)
- FN1 (fibronectin 1)
- FTL (ferritin light chain)
- MTUS1 (microtubule associated scaffold protein 1)
- BTG1 (BTG anti-proliferation factor 1)
- SLC24A3 (solute carrier family 24 member 3)
- MXD1 (MAX dimerization protein 1)
- ITGB1 (integrin subunit beta 1)
- RAB11FIP1 (RAB11 family interacting protein 1)
- SEMA3C (semaphorin 3C)
- STC1 (stanniocalcin 1)
- AKAP13 (A-kinase anchoring protein 13)
- MAST4 (microtubule associated serine/threonine kinase family member 4)
- ZMYND8 (zinc finger MYND-type containing 8)
- TAX1BP1 (Tax1 binding protein 1)
- MCTP2 (multiple C2 and transmembrane domain containing 2)
- SBF2 (SET binding factor 2)
- B2M (beta-2-microglobulin)
- GPCPD1 (glycerophosphocholine phosphodiesterase 1)
- FOXO3 (forkhead box O3)
- SVIL (supervillin)
- SCD (stearoyl-CoA desaturase)
- TAOK3 (TAO kinase 3)
- HSP90AA1 (heat shock protein 90 alpha family class A member 1)
- ETS2 (ETS proto-oncogene 2, transcription factor)
- IFIT2 (interferon induced protein with tetratricopeptide repeats 2)
- UBE2H (ubiquitin conjugating enzyme E2 H)
- PTPRM (protein tyrosine phosphatase receptor type M)
- MGAT5 (alpha-1,6-mannosylglycoprotein 6-beta-N-acetylglucosaminyltransferase)
- PTPN12 (protein tyrosine phosphatase non-receptor type 12)
- CBFA2T2 (CBFA2/RUNX1 partner transcriptional co-repressor 2)
- RPL23 (ribosomal protein L23)
- HLA-B (major histocompatibility complex, class I, B)
- RREB1 (ras responsive element binding protein 1)
- SERPINA1 (serpin family A member 1)
- SLC7A2 (solute carrier family 7 member 2)
- ANXA2 (annexin A2)
- ATP11B (ATPase phospholipid transporting 11B (putative))
- PABPC1 (poly(A) binding protein cytoplasmic 1)
- FAM107B (family with sequence similarity 107 member B)
- LAMB3 (laminin subunit beta 3)
- WDR26 (WD repeat domain 26)
- ITCH (itchy E3 ubiquitin protein ligase)
- HELZ (helicase with zinc finger)
- MAP3K20 (mitogen-activated protein kinase kinase kinase 20)
- GPC6 (glypican 6)
- TXNRD1 (thioredoxin reductase 1)
- H3-3B (H3.3 histone B)
- CNOT2 (CCR4-NOT transcription complex subunit 2)
- SOS2 (SOS Ras/Rho guanine nucleotide exchange factor 2)
- BHLHE40 (basic helix-loop-helix family member e40)
- UBXN4 (UBX domain protein 4)
- CSTB (cystatin B)
- MDM2 (MDM2 proto-oncogene)
- DAAM1 (dishevelled associated activator of morphogenesis 1)
- ZNF207 (zinc finger protein 207)
- FMN1 (formin 1)
- S100A8 (S100 calcium binding protein A8)
- TMEM123 (transmembrane protein 123)
- GPBP1 (GC-rich promoter binding protein 1)
- RPL31 (ribosomal protein L31)
- WASF2 (WASP family member 2)
- ESYT2 (extended synaptotagmin 2)
- MON2 (MON2 regulator of endosome-to-Golgi trafficking)
- BBX (BBX high mobility group box domain containing)
- FDPS (farnesyl diphosphate synthase)
- MKLN1 (muskelin 1)
- BAZ2A (bromodomain adjacent to zinc finger domain 2A)
- RIOK3 (RIO kinase 3)
- KLF6 (KLF transcription factor 6)
- RSAD2 (radical S-adenosyl methionine domain containing 2)
- HLA-A (major histocompatibility complex, class I, A)
- SOX4 (SRY-box transcription factor 4)
- SMCHD1 (structural maintenance of chromosomes flexible hinge domain containing 1)
- IFIT3 (interferon induced protein with tetratricopeptide repeats 3)
- SRPK2 (SRSF protein kinase 2)
- SREBF2 (sterol regulatory element binding transcription factor 2)
- ABCG1 (ATP binding cassette subfamily G member 1)
- PTBP3 (polypyrimidine tract binding protein 3)
- ERRFI1 (ERBB receptor feedback inhibitor 1)
- CLDN4 (claudin 4)
- AGFG1 (ArfGAP with FG repeats 1)
- RUNX1 (RUNX family transcription factor 1)
- ABHD17C (abhydrolase domain containing 17C, depalmitoylase)
- PLAU (plasminogen activator, urokinase)
- UBAP1 (ubiquitin associated protein 1)
- VIM (vimentin)
- RB1CC1 (RB1 inducible coiled-coil 1)
- S100P (S100 calcium binding protein P)
- ZNF217 (zinc finger protein 217)
